Gene set: CPC006 HA1E 6H-BRD-K35716340-12.0
Species: Homo sapiens
Database: Enrichr library LINCS L1000 Chem Pert
Set type: genes differentially expressed after treatment with a drug or compound
Resource: https://clue.io/

Up-regulated or higher (60):
ACTB, ADRA1A, AK2, ANAPC5, APMAP, APOA1, BAG3, C5, CCL2, CDC14B, CDH3, CHAC1, CLCNKB, CPNE6, CPOX, CSF2RA, CYP2A7P1, DICER1, DTNA, ECPAS, ENPP1, HAVCR1, HLA-DRA, HTR3A, IBTK,
IL13RA1, IL16, ITCH, ITGA2B, ITPK1, JMJD7, KAT6B, KAT8, KCNQ2, KDM4A, KIF22, MLEC, MVP, NFIB, NPDC1, NR4A3, OLFML2B, PGAM1, PHKA1, PLXNB2, PRPF4, PSORS1C2, PTPN21, RASA1, RENBP,
SEC63, SMARCA4, SPICE1, TBC1D1, TCP10L, TMEM230, USP15, WASHC3, YME1L1, ZNF329

Down-regulated or lower (68):
- ADAMTS2 (ADAM metallopeptidase with thrombospondin type 1 motif 2)
- AMDHD2 (amidohydrolase domain containing 2)
- ANKMY1 (ankyrin repeat and MYND domain containing 1)
- ANXA2P1 (annexin A2 pseudogene 1)
- APBA1 (amyloid beta precursor protein binding family A member 1)
- ARHGAP35 (Rho GTPase activating protein 35)
- ARPP19 (cAMP regulated phosphoprotein 19)
- ARRB2 (arrestin beta 2)
- ASAP3 (ArfGAP with SH3 domain, ankyrin repeat and PH domain 3)
- ASF1A (anti-silencing function 1A histone chaperone)
- ASMT (acetylserotonin O-methyltransferase)
- ATF7IP (activating transcription factor 7 interacting protein)
- ATP2A3 (ATPase sarcoplasmic/endoplasmic reticulum Ca2+ transporting 3)
- ATP6V0E2 (ATPase H+ transporting V0 subunit e2)
- BABAM2 (BRISC and BRCA1 A complex member 2)
- BAD (BCL2 associated agonist of cell death)
- BASP1 (brain abundant membrane attached signal protein 1)
- BCL7B (BAF chromatin remodeling complex subunit BCL7B)
- BUB1 (BUB1 mitotic checkpoint serine/threonine kinase)
- CALCB (calcitonin related polypeptide beta)
- CAPN6 (calpain 6)
- CASP1 (caspase 1)
- CCDC33 (coiled-coil domain containing 33)
- CCDC92 (coiled-coil domain containing 92)
- CD84 (CD84 molecule)
- CDC6 (cell division cycle 6)
- CDH4 (cadherin 4)
- CEP85 (centrosomal protein 85)
- CGREF1 (cell growth regulator with EF-hand domain 1)
- CHD7 (chromodomain helicase DNA binding protein 7)
- CIB2 (calcium and integrin binding family member 2)
- CORO1A (coronin 1A)
- CORT (cortistatin)
- CREBBP (CREB binding lysine acetyltransferase)
- CSPG4 (chondroitin sulfate proteoglycan 4)
- CXCL13 (C-X-C motif chemokine ligand 13)
- DCHS2 (dachsous cadherin-related 2)
- DENR (density regulated re-initiation and release factor)
- DEPDC5 (DEP domain containing 5, GATOR1 subcomplex subunit)
- DKK3 (dickkopf Wnt signaling pathway inhibitor 3)
- EGR1 (early growth response 1)
- EGR4 (early growth response 4)
- EVA1B (eva-1 homolog B)
- EXO5 (exonuclease 5)
- FMO2 (flavin containing dimethylaniline monoxygenase 2)
- GATD3 (glutamine amidotransferase class 1 domain containing 3)
- GPATCH8 (G-patch domain containing 8)
- GUCY1B1 (guanylate cyclase 1 soluble subunit beta 1)
- HEBP1 (heme binding protein 1)
- HEG1 (heart development protein with EGF like domains 1)
- HLF (HLF transcription factor, PAR bZIP family member)
- HLTF (helicase like transcription factor)
- HSD17B12 (hydroxysteroid 17-beta dehydrogenase 12)
- HYOU1 (hypoxia up-regulated 1)
- IKBKE (inhibitor of nuclear factor kappa B kinase subunit epsilon)
- KRT31 (keratin 31)
- MYDGF (myeloid derived growth factor)
- PRKAR1A (protein kinase cAMP-dependent type I regulatory subunit alpha)
- PRKAR1B (protein kinase cAMP-dependent type I regulatory subunit beta)
- RAC2 (Rac family small GTPase 2)
- TMEM258 (transmembrane protein 258)
- TP53BP1 (tumor protein p53 binding protein 1)
- VPS28 (VPS28 subunit of ESCRT-I)
- WIPI1 (WD repeat domain, phosphoinositide interacting 1)
- ZNF821 (zinc finger protein 821)
- ZNF83 (zinc finger protein 83)
- ZNF862 (zinc finger protein 862)
- ZNF91 (zinc finger protein 91)
